Gene set: monastrol-610
Species: Homo sapiens
Database: Harmonizome dataset CMAP Signatures of Differentially Expressed Genes for Small Molecules
Set type: small molecule perturbation
Association: gene-small molecule associations by differential expression of gene following small molecule perturbation
Measurement: gene expression by microarray

Increased expression (99):
- TSPYL2 (TSPY like 2)
- PARM1 (prostate androgen-regulated mucin-like protein 1)
- NEMF (nuclear export mediator factor)
- OLFM1 (olfactomedin 1)
- SSX3 (SSX family member 3)
- TGFA (transforming growth factor alpha)
- MED28 (mediator complex subunit 28)
- ITK (IL2 inducible T cell kinase)
- DAAM1 (dishevelled associated activator of morphogenesis 1)
- HNF4A (hepatocyte nuclear factor 4 alpha)
- SGCE (sarcoglycan epsilon)
- BMAL1 (basic helix-loop-helix ARNT like 1)
- NEBL (nebulette)
- NCR2 (natural cytotoxicity triggering receptor 2)
- GALNT10 (polypeptide N-acetylgalactosaminyltransferase 10)
- EGR4 (early growth response 4)
- BMP8A (bone morphogenetic protein 8a)
- NR4A1 (nuclear receptor subfamily 4 group A member 1)
- CNNM4 (cyclin and CBS domain divalent metal cation transport mediator 4)
- LZTS1 (leucine zipper tumor suppressor 1)
- PDK3 (pyruvate dehydrogenase kinase 3)
- OASL (2'-5'-oligoadenylate synthetase like)
- ADAM22 (ADAM metallopeptidase domain 22)
- CEACAM3 (CEA cell adhesion molecule 3)
- CTRC (chymotrypsin C)
- TRIB3 (tribbles pseudokinase 3)
- PDE6D (phosphodiesterase 6D)
- C3orf52 (chromosome 3 open reading frame 52)
- EFNB3 (ephrin B3)
- TRA2A (transformer 2 alpha homolog)
- GPR3 (G protein-coupled receptor 3)
- FLT3 (fms related receptor tyrosine kinase 3)
- SPDEF (SAM pointed domain containing ETS transcription factor)
- EPS8L1 (EPS8 signaling adaptor L1)
- NF1 (neurofibromin 1)
- SMC5 (structural maintenance of chromosomes 5)
- PP14571
- MASP1 (MBL associated serine protease 1)
- TRIM3 (tripartite motif containing 3)
- TFAP4 (transcription factor AP-4)
- SPART (spartin)
- RGS14 (regulator of G protein signaling 14)
- ZNF287 (zinc finger protein 287)
- DND1 (DND microRNA-mediated repression inhibitor 1)
- DENND1C (DENN domain containing 1C)
- SGK2 (serum/glucocorticoid regulated kinase 2)
- IL1RAPL2 (interleukin 1 receptor accessory protein like 2)
- CAMK2B (calcium/calmodulin dependent protein kinase II beta)
- RCAN1 (regulator of calcineurin 1)
- CALU (calumenin)
- IL19 (interleukin 19)
- KIR2DL5A (killer cell immunoglobulin like receptor, two Ig domains and long cytoplasmic tail 5A)
- HHIPL2 (HHIP like 2)
- FHL3 (four and a half LIM domains 3)
- ENPP1 (ectonucleotide pyrophosphatase/phosphodiesterase 1)
- MYOC (myocilin)
- RUNX2 (RUNX family transcription factor 2)
- MAP4 (microtubule associated protein 4)
- SPRR1B (small proline rich protein 1B)
- LIMS2 (LIM zinc finger domain containing 2)
- TNFRSF21 (TNF receptor superfamily member 21)
- ARVCF (ARVCF delta catenin family member)
- TP53TG1 (TP53 target 1)
- FCGR1BP (Fc gamma receptor Ib, pseudogene)
- NPTX1 (neuronal pentraxin 1)
- ERN2 (endoplasmic reticulum to nucleus signaling 2)
- PADI1 (peptidyl arginine deiminase 1)
- MUL1 (mitochondrial E3 ubiquitin protein ligase 1)
- ANO10 (anoctamin 10)
- ATXN8OS (ATXN8 opposite strand lncRNA)
- AGFG2 (ArfGAP with FG repeats 2)
- IFIT3 (interferon induced protein with tetratricopeptide repeats 3)
- VRK3 (VRK serine/threonine kinase 3)
- OBSL1 (obscurin like cytoskeletal adaptor 1)
- NADK (NAD kinase)
- CASP9 (caspase 9)
- KLK13 (kallikrein related peptidase 13)
- PRPH2 (peripherin 2)
- SCAMP1 (secretory carrier membrane protein 1)
- DEFA4 (defensin alpha 4)
- LRRC23 (leucine rich repeat containing 23)
- TRAM2 (translocation associated membrane protein 2)
- SIRPA (signal regulatory protein alpha)
- LGALS4 (galectin 4)
- EIF4G3 (eukaryotic translation initiation factor 4 gamma 3)
- BCL3 (BCL3 transcription coactivator)
- MDM2 (MDM2 proto-oncogene)
- WHR1 (winged helix repair factor 1)
- NOS1 (nitric oxide synthase 1)
- TFAP2A (transcription factor AP-2 alpha)
- CCS (copper chaperone for superoxide dismutase)
- IL1RN (interleukin 1 receptor antagonist)
- DHRS9 (dehydrogenase/reductase 9)
- NCKIPSD (NCK interacting protein with SH3 domain)
- IDUA (alpha-L-iduronidase)
- FAM162A (family with sequence similarity 162 member A)
- HERPUD1 (homocysteine inducible ER protein with ubiquitin like domain 1)
- PAN2 (poly(A) specific ribonuclease subunit PAN2)
- GLRX (glutaredoxin)

Decreased expression (100):
- NAA80 (N-alpha-acetyltransferase 80, NatH catalytic subunit)
- SLC30A1 (solute carrier family 30 member 1)
- KLHL28 (kelch like family member 28)
- FOXC1 (forkhead box C1)
- GNAI2 (G protein subunit alpha i2)
- AGBL5 (AGBL carboxypeptidase 5)
- TGM3 (transglutaminase 3)
- ACKR3 (atypical chemokine receptor 3)
- ZNF91 (zinc finger protein 91)
- DDAH1 (dimethylarginine dimethylaminohydrolase 1)
- KLF7 (KLF transcription factor 7)
- NCK2 (NCK adaptor protein 2)
- EGR3 (early growth response 3)
- LOXL1 (lysyl oxidase like 1)
- IGKV1D-13 (immunoglobulin kappa variable 1D-13)
- CTNNBIP1 (catenin beta interacting protein 1)
- CPTP (ceramide-1-phosphate transfer protein)
- GNB3 (G protein subunit beta 3)
- HOOK1 (hook microtubule tethering protein 1)
- RASSF1 (Ras association domain family member 1)
- DDX54 (DEAD-box helicase 54)
- DHDDS (dehydrodolichyl diphosphate synthase subunit)
- KLHL36 (kelch like family member 36)
- HELLS (helicase, lymphoid specific)
- ARHGEF6 (Rac/Cdc42 guanine nucleotide exchange factor 6)
- BATF3 (basic leucine zipper ATF-like transcription factor 3)
- GNG3 (G protein subunit gamma 3)
- P3H4 (prolyl 3-hydroxylase family member 4 (inactive))
- FKBPL (FKBP prolyl isomerase like)
- JOSD1 (Josephin domain containing 1)
- CUZD1 (CUB and zona pellucida like domains 1)
- SMYD5 (SMYD family member 5)
- NCS1 (neuronal calcium sensor 1)
- RPUSD2 (RNA pseudouridine synthase domain containing 2)
- ZNF428 (zinc finger protein 428)
- ALG12 (ALG12 alpha-1,6-mannosyltransferase)
- CLSTN2 (calsyntenin 2)
- TANC2 (tetratricopeptide repeat, ankyrin repeat and coiled-coil containing 2)
- PFKFB1 (6-phosphofructo-2-kinase/fructose-2,6-biphosphatase 1)
- SNX6 (sorting nexin 6)
- BCL9 (BCL9 transcription coactivator)
- ASTE1 (asteroid structure-specific endonuclease 1)
- NARF (nuclear prelamin A recognition factor)
- SLC66A3 (solute carrier family 66 member 3)
- EPHA4 (EPH receptor A4)
- NOL6 (nucleolar protein 6)
- SERPINH1 (serpin family H member 1)
- CNPY3 (canopy FGF signaling regulator 3)
- COPZ2 (coat protein complex I subunit zeta 2)
- RHOF (ras homolog family member F, filopodia associated)
- TRAPPC12 (trafficking protein particle complex subunit 12)
- DRP2 (dystrophin related protein 2)
- TRPC4AP (transient receptor potential cation channel subfamily C member 4 associated protein)
- PHC1 (polyhomeotic homolog 1)
- TSSC4 (tumor suppressing subtransferable candidate 4)
- PPP1R8 (protein phosphatase 1 regulatory subunit 8)
- TSEN2 (tRNA splicing endonuclease subunit 2)
- GDAP2 (ganglioside induced differentiation associated protein 2)
- TRAF5 (TNF receptor associated factor 5)
- DSCAM (DS cell adhesion molecule)
- GMIP (GEM interacting protein)
- ORC1 (origin recognition complex subunit 1)
- HPN (hepsin)
- DECR2 (2,4-dienoyl-CoA reductase 2)
- YEATS2 (YEATS domain containing 2)
- CCZ1B (CCZ1B vacuolar protein trafficking and biogenesis associated)
- ZNF480 (zinc finger protein 480)
- SNX10 (sorting nexin 10)
- TTC4 (tetratricopeptide repeat domain 4)
- APIP (APAF1 interacting protein)
- THBS3 (thrombospondin 3)
- LHPP (phospholysine phosphohistidine inorganic pyrophosphate phosphatase)
- TSPAN32 (tetraspanin 32)
- PISD (phosphatidylserine decarboxylase)
- PIGZ (phosphatidylinositol glycan anchor biosynthesis class Z (Gwada blood group))
- TRMT2A (tRNA methyltransferase 2A)
- MAGEF1 (MAGE family member F1)
- PRKAR2B (protein kinase cAMP-dependent type II regulatory subunit beta)
- PFAS (phosphoribosylformylglycinamidine synthase)
- INPP5E (inositol polyphosphate-5-phosphatase E)
- CLUHP3 (CLUH pseudogene 3)
- UFSP2 (UFM1 specific peptidase 2)
- WDR13 (WD repeat domain 13)
- MALL (mal, T cell differentiation protein like)
- PIN1 (peptidylprolyl cis/trans isomerase, NIMA-interacting 1)
- TMEM51 (transmembrane protein 51)
- NUP58 (nucleoporin 58)
- RRS1 (regulator of ribosome synthesis 1)
- CHAF1B (chromatin assembly factor 1 subunit B)
- AURKC (aurora kinase C)
- ZNF580 (zinc finger protein 580)
- PPRC1 (PPARG related coactivator 1)
- CCDC28A (coiled-coil domain containing 28A)
- MSX1 (msh homeobox 1)
- VIM (vimentin)
- KIR2DL3 (killer cell immunoglobulin like receptor, two Ig domains and long cytoplasmic tail 3)
- SLC19A2 (solute carrier family 19 member 2)
- PIK3C2B (phosphatidylinositol-4-phosphate 3-kinase catalytic subunit type 2 beta)
- DCP1A (decapping mRNA 1A)
- PDZD7 (PDZ domain containing 7)
